# CCDC116

Organism: Homo sapiens
Source: Harmonizome dataset LINCS L1000 CMAP CRISPR Knockout Consensus Signatures
Set type: gene perturbation
Association: gene-gene associations by differential expression of gene A following perturbation of gene B
Measurement: gene expression by L1000 assay

coiled-coil domain containing 116.  (NCBI Entrez Gene Database, 164592)

Increased expression (250):
FBXO11 BPHL F2RL1 SLPI C7 WT1 ARG1 TCF21 NVL KLK8 THBS1 TFPI SCNN1A DEFB1 NUDT9 HAL EIF5A MAL CLEC2B CFI ACP3 FAIM WASHC4 GET1 STAT3
WDR7 FGG MPZL2 DPYD SST MYH10 TYRP1 KRT13 MRS2 LRRC17 FOLR1 NSG1 TMEM230 RCN2 HS2ST1 CXADR DNAJA3 SCEL S100A7 NPTX2 S100A2 CARHSP1 COG7 SERPINB3 CNIH4
EDN1 NETO2 LPAR6 PITX3 YIPF5 PTGER2 FGFR1 COL8A1 MSMO1 COMMD8 SPTSSA TM4SF1 TMEM14B KLK10 TMEM126B TNFSF4 RSL1D1 KRT6A SPON1 LYRM4 EVI2A GPR88 CDC42 ST6GALNAC5 KLK7
COMMD10 SUSD5 LY96 CDH6 TXNDC9 PSMD10 NDUFAB1 CD52 CALD1 CD59 APOBEC3A LTA4H PSPH SIRT5 MBOAT7 TOX RPRD1A ERLIN2 NUDT21 AKR1B10 CEBPD RPP40 DNTT MRPL19 HTRA1
SUSD4 MOCS2 SKP1 PEX2 LAMTOR3 TMEM14A FOXL2 RNF5 TLR4 LSM2 BET1 PAK1IP1 EIF1AY NMU GUCY2C CCNA2 ID3 BANK1 FABP1 BCAT1 TMEM50B MAT2B RPA3 MUC16 KLK5
DMAC2L RAD51AP1 GNAI3 MANEA AQP3 EMX2 DPYS LAPTM4B APEX1 EEF1E1 TDP2 KLHL23 CDH1 MUC4 CP GGH DOK5 PITX1 ASH2L COPS4 SERINC5 DSC1 MAGT1 PEG3 YEATS4
LSM5 CRIPT GALNT14 LCN2 ABCC4 C1QBP RANBP9 SSR1 PAH IFI16 LSM1 HIKESHI PIGP BCL11A ZNF277 SERPINB4 MAD2L1 ANKS1B RP2 PCK1 TRIM5 MED7 SLC25A16 LORICRIN LYPD1
SDHD INAVA COQ2 C1orf54 GOLT1B CLIC5 PAICS JUP ATP6V1A ARPC5 SLC38A2 CENPQ NPR3 UGT2B17 HINT1 CCDC198 IFITM1 CETN2 IARS2 EAF2 ATP5MJ EAPP HSPE1 DSG1 TMEM38B
GLO1 NDUFB5 UQCRC2 ADPRM ASCL1 SOX17 ATP6V1H GBP1 LAMTOR5 ATP6V1B1 HPD MRPL13 SERPINB2 ARMC1 VNN1 EIF4E RIDA TUSC3 RIPK4 MARCKS EREG KLHL7 MRPL18 SEC23A UGT2A3
MRPS18B RCBTB2 ADGRG6 PIK3CD DONSON CALML3 POGLUT2 F2R OSMR ITM2C TNFSF10 ME2 SPC25 GULP1 SPRR1B XPO7 CD48 LRRC40 CD58 HLA-DQA1 SLC4A4 TSNAX SHCBP1 MRPL17 SELENOT

Decreased expression (249):
APOD, LTF, STXBP2, TCN1, TFF1, PCDH9, ZBTB18, TXLNA, TGFBI, SOX9, PMP22, PIP, KRT19, S100P, MAP7, TPSAB1, AGR2, SLC5A6, PAN2, SYNM, PSMD4, GNA11, AKAP12, CST3, FIS1,
ARID1A, TENT5A, KRT18, STC2, MYBPC1, PILRB, ACADVL, GNAS, SPOCK1, MXRA7, DYNLL1, ITGB4, INSR, BHLHE41, TFF3, PLAAT3, SERPINF1, IGFBP6, FCER1G, EFHD1, G0S2, EEF1A2, NFATC3, CXCL5, DNAJB2,
STC1, POSTN, SCGB2A2, HSPB8, THBS4, ASNS, LYZ, GRIA2, GOLGA8A, NIBAN1, HIP1R, NTRK2, KRT7, CDK5RAP3, ELF5, ALDH1A1, TESC, EFHD2, PLXND1, SPRY2, IRS1, UCP2, CXCL14, KCNJ16, CTSK,
ABCA2, GOLGA8H, WDTC1, EPB41L4B, TCTA, RCAN1, AZGP1, IL13RA2, ANGPTL2, PROM1, FBLN1, PNISR, TPD52L1, MXRA5, AEBP1, RNF19B, FAM50A, GSN, MAGEB2, MID1, ELAPOR1, CFD, SH3GLB2, TNFAIP6, MAF,
DUSP5, NCOR2, ADO, RIN2, SLC46A3, BAZ2A, STK26, LAMA2, DPT, GALC, PLTP, ST3GAL5, SMARCC2, MX1, TIMM22, SLC39A4, TP63, SERTAD2, MMP3, FASN, COL6A2, PRKCZ, TBX3, FABP4, KIAA0930,
DCLK1, TTN, TNIK, SYNE1, SPATA20, LGALS1, GABRP, JMJD6, SNRNP70, NDRG2, LPAR1, FBLN2, H1-0, PPM1H, ACSL1, PRKCSH, CRISPLD2, SLCO4A1, JAK1, ASPN, CUX1, AK1, DIXDC1, ECM1, ENTREP1,
S100A11, CALCOCO1, COLGALT2, BIN1, PLPP2, COL15A1, CORO1B, ARAP2, TOB1, LYST, SLC7A5, CBX7, PDE4A, DLG5, PTGDS, PAX6, SEPTIN4, STK39, ITM2A, MLPH, ARL4A, WSB2, C1QA, GOLM1, MTUS1,
BCAS1, SERPINA1, SPRED2, TUFT1, CADPS2, METRN, PLIN2, SRRT, GNA14, SETD5, ECHDC2, TTC39A, RSRP1, PPFIA1, PPARG, PTP4A2, PTGS2, AKR1C3, ACTN2, HGS, SPON2, ISLR, DKFZP586I1420, SLC38A1, TCF4,
CENPT, TSPO, ANKRD36, DGCR8, MAGED1, KMT5B, SIM2, SH3BP4, GEM, TMEM176B, COBL, WDR45, SEMA5A, CAPN3, ABCC5, PLCB4, TBC1D1, AGAP1, SAMD4A, RPRD2, MS4A6A, GPRC5A, AKT1, ABCA5, SRPX,
NACC2, ATP6V0A1, FUCA1, FXR1, CLIP2, SIDT2, ANO1, CAPN6, MAZ, PIK3R1, GATM, RELB, IFT122, TIMP3, XAB2, SCD5, ARMCX3, MCM7, LRP1, SMTN, TRRAP, MICALL2, ZBTB38, ADCY1

Link: https://ncbi.nlm.nih.gov/gene/164592
